Liver RNA M47 Module (Bisque4) PMID26900923
Mus musculus, Enrichr library HDSigDB Mouse 2021

Study: PMID:26900923
Set type: gene signatures collected for Huntington's disease research
Resource: https://www.hdinhd.org/

Genes (32):
Mrps30, Naca, Tpt1, Ndufs6, Lamp3, Uba52, Rpa3, Eif3h, Fau, Mrps10, Polr2k, B2m, Rps12, Rps20, Rps27l, Ptma, Sec61g, Rps28, Psme1, Psenen, Rps27a, Cox7c, Rps21, Rwdd1, Gmfg,
Rpl35rt, Txndc17, Btf3l4, Mrpl47, Rpl38, Rpl10-ps3, Lsm5
